Organism: Homo sapiens
Source: Enrichr library LINCS L1000 Chem Pert
Set type: genes differentially expressed after treatment with a drug or compound
Resource: https://clue.io/

Up-regulated or higher (57):
ADCY2, ADCY9, ADH5, AKT1, ALPG, AMDHD2, AP1S1, APOE, ASMTL, AVP, BAIAP3, BEX4, BTD, CAPRIN1, CCL17, CDC14B, CDKN2D, CILP, CLCNKB, DTX2, ENDOU, ENPP1, FBXO9, FGA, GNAO1,
GPR22, HAVCR1, HAX1, HBB, HEMK1, HLA-DRA, HTR5A, IFNW1, IFT122, IFT20, IGF1R, INTS3, ISYNA1, JPT2, KLK13, LEPR, LHFPL6, NAP1L1, NKAPD1, NSUN5, NSUN7, NUP42, PIN1P1, PLCE1, SIRT3,
SNCA, SRCAP, TLE6, TMEM230, VAMP2, WASHC3, ZC3H7B

Down-regulated or lower (16):
ADRA1A, CD7, CD86, DDX19A, DHRS2, DLX5, ERBB3, FGFR2, IFNA2, IL13RA1, IL16, INVS, PMS2P3, PNLIPRP2, RNF34, TERF2IP

Set: CPC009 PC3 24H-BRD-K39757396-10.0
